Organism: Homo sapiens
Source: DSigDB
Evidence: expression signature from Connectivity Map microarrays

Down in PC3 cells (13):
- ATP6V1A (ATPase H+ transporting V1 subunit A)
- DDX3X (DEAD-box helicase 3 X-linked)
- DPP4 (dipeptidyl peptidase 4)
- GLUL (glutamate-ammonia ligase)
- NOTCH2 (notch receptor 2)
- PHLDA1 (pleckstrin homology like domain family A member 1)
- PHTF2 (putative homeodomain transcription factor 2)
- RRM1 (ribonucleotide reductase catalytic subunit M1)
- SPTLC1 (serine palmitoyltransferase long chain base subunit 1)
- TMED2 (transmembrane p24 trafficking protein 2)
- UBA6 (ubiquitin like modifier activating enzyme 6)
- UBE2H (ubiquitin conjugating enzyme E2 H)
- UBE4B (ubiquitination factor E4B)

Up in PC3 cells (5):
- RAD23B (RAD23 nucleotide excision repair protein B)
- PTGS2 (prostaglandin-endoperoxide synthase 2)
- RPL14 (ribosomal protein L14)
- EEF1D (eukaryotic translation elongation factor 1 delta)
- HAS2 (hyaluronan synthase 2)

Compound: moroxydine
